Set: CPC013 HA1E 6H-trichostatin a-10.0
Species: Homo sapiens
Database: Enrichr library LINCS L1000 Chem Pert
Set type: genes differentially expressed after treatment with a drug or compound
Resource: https://clue.io/

Up-regulated or higher (126):
- NPAS1 (neuronal PAS domain protein 1)
- PLS1 (plastin 1)
- DAPK1 (death associated protein kinase 1)
- CHST2 (carbohydrate sulfotransferase 2)
- NR0B2 (nuclear receptor subfamily 0 group B member 2)
- ABCA1 (ATP binding cassette subfamily A member 1)
- COCH (cochlin)
- MLLT11 (MLLT11 transcription factor 7 cofactor)
- CYP2R1 (cytochrome P450 family 2 subfamily R member 1)
- GUCY1B2 (guanylate cyclase 1 soluble subunit beta 2 (pseudogene))
- KAZN (kazrin, periplakin interacting protein)
- MEIS3P1 (Meis homeobox 3 pseudogene 1)
- PATJ (PATJ crumbs cell polarity complex component)
- HAB1
- ADAM17 (ADAM metallopeptidase domain 17)
- NBR1 (NBR1 autophagy cargo receptor)
- CRISP1 (cysteine rich secretory protein 1)
- ATP6V0A2 (ATPase H+ transporting V0 subunit a2)
- GNL3L (G protein nucleolar 3 like)
- APIP (APAF1 interacting protein)
- DSG2 (desmoglein 2)
- NARS1 (asparaginyl-tRNA synthetase 1)
- FZD9 (frizzled class receptor 9)
- ADCYAP1 (adenylate cyclase activating polypeptide 1)
- GOLGB1 (golgin B1)
- ADAMTS7 (ADAM metallopeptidase with thrombospondin type 1 motif 7)
- TCP11L1 (t-complex 11 like 1)
- ZNF586 (zinc finger protein 586)
- COPZ2 (coat protein complex I subunit zeta 2)
- CTSB (cathepsin B)
- CFH (complement factor H)
- DHRS12 (dehydrogenase/reductase 12)
- CALD1 (caldesmon 1)
- ETF1 (eukaryotic translation termination factor 1)
- ANKRD12 (ankyrin repeat domain 12)
- ELK1 (ETS transcription factor ELK1)
- LIG3 (DNA ligase 3)
- CENPC (centromere protein C)
- AMACR (alpha-methylacyl-CoA racemase)
- BEST2 (bestrophin 2)
- CBLL1 (Cbl proto-oncogene like 1)
- DRD1 (dopamine receptor D1)
- ANXA11 (annexin A11)
- NRSN2 (neurensin 2)
- EDA (ectodysplasin A)
- CCKBR (cholecystokinin B receptor)
- C5 (complement C5)
- NAXD (NAD(P)HX dehydratase)
- INHBE (inhibin subunit beta E)
- LHCGR (luteinizing hormone/choriogonadotropin receptor)
- CALU (calumenin)
- CYP1B1 (cytochrome P450 family 1 subfamily B member 1)
- ANKRD10 (ankyrin repeat domain 10)
- ALDOB (aldolase, fructose-bisphosphate B)
- GADD45A (growth arrest and DNA damage inducible alpha)
- CPOX (coproporphyrinogen oxidase)
- C6orf47 (chromosome 6 open reading frame 47)
- CIB2 (calcium and integrin binding family member 2)
- FKBP3 (FKBP prolyl isomerase 3)
- KIF15 (kinesin family member 15)
- RAB3GAP2 (RAB3 GTPase activating non-catalytic protein subunit 2)
- NOLC1 (nucleolar and coiled-body phosphoprotein 1)
- CCDC144A (coiled-coil domain containing 144A)
- LAMP2 (lysosome associated membrane protein 2)
- CA12 (carbonic anhydrase 12)
- WASHC3 (WASH complex subunit 3)
- CHRD (chordin)
- NCR3 (natural cytotoxicity triggering receptor 3)
- GRM1 (glutamate metabotropic receptor 1)
- CDS2 (CDP-diacylglycerol synthase 2)
- RETREG2 (reticulophagy regulator family member 2)
- FOXC2 (forkhead box C2)
- ATP6V0E1 (ATPase H+ transporting V0 subunit e1)
- NPM1 (nucleophosmin 1)
- SLC17A7 (solute carrier family 17 member 7)
- TEDC2 (tubulin epsilon and delta complex 2)
- CCL25 (C-C motif chemokine ligand 25)
- NR0B1 (nuclear receptor subfamily 0 group B member 1)
- FOSL2 (FOS like 2, AP-1 transcription factor subunit)
- RHOV (ras homolog family member V)
- PKP3 (plakophilin 3)
- AHCYL2 (adenosylhomocysteinase like 2)
- KCNJ12 (potassium inwardly rectifying channel subfamily J member 12)
- XK (X-linked Kx blood group antigen, Kell and VPS13A binding protein)
- COL18A1 (collagen type XVIII alpha 1 chain)
- PROS1 (protein S)
- PPFIBP1 (PPFIB scaffold protein 1)
- ATG12 (autophagy related 12)
- ABCA3 (ATP binding cassette subfamily A member 3)
- NRG1 (neuregulin 1)
- FERMT2 (FERM domain containing kindlin 2)
- GALNT3 (polypeptide N-acetylgalactosaminyltransferase 3)
- COPS8 (COP9 signalosome subunit 8)
- MELK (maternal embryonic leucine zipper kinase)
- CALCRL (calcitonin receptor like receptor)
- AURKA (aurora kinase A)
- BATF (basic leucine zipper ATF-like transcription factor)
- DVL1 (dishevelled segment polarity protein 1)
- CTNNA1 (catenin alpha 1)
- ARID1A (AT-rich interaction domain 1A)
- PLPBP (pyridoxal phosphate binding protein)
- GSTA4 (glutathione S-transferase alpha 4)
- CSGALNACT2 (chondroitin sulfate N-acetylgalactosaminyltransferase 2)
- CCNA1 (cyclin A1)
- CYP1A2 (cytochrome P450 family 1 subfamily A member 2)
- PRNP (prion protein (Kanno blood group))
- PRAMEF11 (PRAME family member 11)
- PSMA7 (proteasome 20S subunit alpha 7)
- MTMR7 (myotubularin related protein 7)
- VWA7 (von Willebrand factor A domain containing 7)
- POGLUT2 (protein O-glucosyltransferase 2)
- CMPK1 (cytidine/uridine monophosphate kinase 1)
- C2CD2L (C2CD2 like)
- GDF11 (growth differentiation factor 11)
- CHRDL1 (chordin like 1)
- POU3F2 (POU class 3 homeobox 2)
- ARHGAP28 (Rho GTPase activating protein 28)
- HSPH1 (heat shock protein family H (Hsp110) member 1)
- RALBP1 (ralA binding protein 1)
- NPY (neuropeptide Y)
- ADAMTS8 (ADAM metallopeptidase with thrombospondin type 1 motif 8)
- VCAM1 (vascular cell adhesion molecule 1)
- DST (dystonin)
- MAP2K2 (mitogen-activated protein kinase kinase 2)
- ANGEL2 (angel homolog 2)
- LDHC (lactate dehydrogenase C)

Down-regulated or lower (111):
- AARSD1 (alanyl-tRNA synthetase domain containing 1)
- AASDHPPT (aminoadipate-semialdehyde dehydrogenase-phosphopantetheinyl transferase)
- ABHD2 (abhydrolase domain containing 2, acylglycerol lipase)
- ACTR2 (actin related protein 2)
- ACVR1 (activin A receptor type 1)
- ADM (adrenomedullin)
- AHNAK (AHNAK nucleoprotein)
- AIMP2 (aminoacyl tRNA synthetase complex interacting multifunctional protein 2)
- ALX3 (ALX homeobox 3)
- AP1M2 (adaptor related protein complex 1 subunit mu 2)
- AP3D1 (adaptor related protein complex 3 subunit delta 1)
- APC2 (APC regulator of Wnt signaling pathway 2)
- APOBEC3G (apolipoprotein B mRNA editing enzyme catalytic subunit 3G)
- ARHGAP25 (Rho GTPase activating protein 25)
- ARHGAP28 (Rho GTPase activating protein 28)
- ARHGAP32 (Rho GTPase activating protein 32)
- ARID5B (AT-rich interaction domain 5B)
- ARIH2 (ariadne RBR E3 ubiquitin protein ligase 2)
- ASMT (acetylserotonin O-methyltransferase)
- ATP2A3 (ATPase sarcoplasmic/endoplasmic reticulum Ca2+ transporting 3)
- ATP2C1 (ATPase secretory pathway Ca2+ transporting 1)
- ATP6V1D (ATPase H+ transporting V1 subunit D)
- ATP8B2 (ATPase phospholipid transporting 8B2)
- ATP9A (ATPase phospholipid transporting 9A)
- BAHCC1 (BAH domain and coiled-coil containing 1)
- BAMBI (BMP and activin membrane bound inhibitor)
- BBS4 (Bardet-Biedl syndrome 4)
- BCR (BCR activator of RhoGEF and GTPase)
- BGN (biglycan)
- BICD2 (BICD cargo adaptor 2)
- BLZF1 (basic leucine zipper nuclear factor 1)
- CADM4 (cell adhesion molecule 4)
- CALB2 (calbindin 2)
- CALY (calcyon neuron specific vesicular protein)
- CAPZB (capping actin protein of muscle Z-line subunit beta)
- CASP3 (caspase 3)
- CBLB (Cbl proto-oncogene B)
- CCDC25 (coiled-coil domain containing 25)
- CCHCR1 (coiled-coil alpha-helical rod protein 1)
- CCL17 (C-C motif chemokine ligand 17)
- CCL5 (C-C motif chemokine ligand 5)
- CCNI (cyclin I)
- CD28 (CD28 molecule)
- CD86 (CD86 molecule)
- CDC25B (cell division cycle 25B)
- CISD1 (CDGSH iron sulfur domain 1)
- CLDN7 (claudin 7)
- CLEC4M (C-type lectin domain family 4 member M)
- COL10A1 (collagen type X alpha 1 chain)
- COL8A1 (collagen type VIII alpha 1 chain)
- COLGALT2 (collagen beta(1-O)galactosyltransferase 2)
- CROCC (ciliary rootlet coiled-coil, rootletin)
- CRYZ (crystallin zeta)
- CSPG5 (chondroitin sulfate proteoglycan 5)
- CTNND1 (catenin delta 1)
- DAXX (death domain associated protein)
- DDX3X (DEAD-box helicase 3 X-linked)
- DHRS2 (dehydrogenase/reductase 2)
- DHX29 (DExH-box helicase 29)
- DMAC2L (distal membrane arm assembly component 2 like)
- DNAI2 (dynein axonemal intermediate chain 2)
- DNASE1L1 (deoxyribonuclease 1 like 1)
- DOK4 (docking protein 4)
- DPYSL3 (dihydropyrimidinase like 3)
- EED (embryonic ectoderm development)
- EIF3M (eukaryotic translation initiation factor 3 subunit M)
- EIF4A1 (eukaryotic translation initiation factor 4A1)
- ELF5 (E74 like ETS transcription factor 5)
- FAM149B1 (family with sequence similarity 149 member B1)
- FAM50A (family with sequence similarity 50 member A)
- FHL2 (four and a half LIM domains 2)
- FKBP1A (FKBP prolyl isomerase 1A)
- FN1 (fibronectin 1)
- GAA (alpha glucosidase)
- GABRR2 (gamma-aminobutyric acid type A receptor subunit rho2)
- GAPDH (glyceraldehyde-3-phosphate dehydrogenase)
- GAS2 (growth arrest specific 2)
- GATA3 (GATA binding protein 3)
- GET1 (guided entry of tail-anchored proteins factor 1)
- GNL3L (G protein nucleolar 3 like)
- GNPDA1 (glucosamine-6-phosphate deaminase 1)
- GZMB (granzyme B)
- HEG1 (heart development protein with EGF like domains 1)
- HLA-DMA (major histocompatibility complex, class II, DM alpha)
- HLA-DRA (major histocompatibility complex, class II, DR alpha)
- HOXA11 (homeobox A11)
- HROB (homologous recombination factor with OB-fold)
- IL1A (interleukin 1 alpha)
- JMJD6 (jumonji domain containing 6, arginine demethylase and lysine hydroxylase)
- JPT2 (Jupiter microtubule associated homolog 2)
- LYRM1 (LYR motif containing 1)
- MAN2B1 (mannosidase alpha class 2B member 1)
- MAPKAPK2 (MAPK activated protein kinase 2)
- MYL9 (myosin light chain 9)
- MYO1F (myosin IF)
- NUS1P3 (NUS1 pseudogene 3)
- NUSAP1 (nucleolar and spindle associated protein 1)
- OGT (O-linked N-acetylglucosamine (GlcNAc) transferase)
- PCM1 (pericentriolar material 1)
- PSMC6 (proteasome 26S subunit, ATPase 6)
- RECK (reversion inducing cysteine rich protein with kazal motifs)
- RPN1 (ribophorin I)
- SH3BP5 (SH3 domain binding protein 5)
- SMNDC1 (survival motor neuron domain containing 1)
- SMYD3 (SET and MYND domain containing 3)
- TCERG1 (transcription elongation regulator 1)
- TMCO1 (transmembrane and coiled-coil domains 1)
- TOP2A (DNA topoisomerase II alpha)
- UBE3C (ubiquitin protein ligase E3C)
- USP14 (ubiquitin specific peptidase 14)
- ZNF232 (zinc finger protein 232)
